Organism: Homo sapiens
Source: Harmonizome dataset LINCS L1000 CMAP Signatures of Differentially Expressed Genes for Small Molecules
Set type: small molecule perturbation
Association: gene-small molecule associations by differential expression of gene following small molecule perturbation
Measurement: gene expression by L1000 assay

Increased expression (419):
1060P11.3 ABHD4 ACADVL ACKR3 ADAMTS1 ADCY7 ADD3 ADH1B ADK ADO AGPAT1 AGR2 AGT AHCYL1 AHR AIM2 AK5 AKAP12 AKAP8 ALDH1A3 ALDH2 ALDH3A2 ALDH5A1 ALDH6A1 ALDOA
AMFR ANK3 ANKRD10 ANOS1 ANXA1 ANXA11 AQP1 AREG ASMTL ASPN ATF3 ATP10B ATP2C1 ATP5F1D ATP6AP1 ATXN1 AXL BAG1 BAG6 BBX BEX1 BHLHE40 BMP2 BSG C1QTNF3
C3 CAMP CASP7 CAV1 CAV2 CCL8 CCN1 CCN2 CCR1 CD302 CD44 CD46 CD47 CD55 CD81 CDC14B CDKN1A CFI CGA CHERP CKB CLEC2B CLEC7A CLTB COL11A1
COL1A1 COL5A2 COL6A1 COLEC12 COPZ1 CPB1 CPM CPVL CREB1 CSF2RB CSNK2A2 CTTN CXCL1 CXCL14 CXCL8 CYBB CYBRD1 CYP4B1 DBN1 DCTD DCXR DDAH1 DDX3Y DHRS3 DIRAS3
DNPH1 DST DUOX2 DUSP1 DUSP10 DUSP14 DUSP2 ECI2 ECM1 EFEMP1 EGFR EGR2 EIF4G3 EIF5A ELK3 ELL2 EMP1 ENO2 ENSA ERBB4 ESR2 ETS1 EXPH5 F2R F3
FABP4 FADS1 FAM149A FAM50A FCER1G FCGR3B FCN1 FDXR FEZ1 FGFR3 FHL1 FKBP10 FLNA FN1 FOLR1 FOS FOSB FOSL1 FYB1 G0S2 GAA GABARAPL1 GALNT12 GAMT GBP1
GDE1 GDF15 GNB5 GNG10 GNG11 GNS GPM6A GPNMB GPX1 GPX3 GRIA2 GRN GSN GSTM3 GSTP1 GSTT1 H1-2 HBE1 HBEGF HCAR3 HDAC6 HEG1 HEPH HIP1 HLA-B
HLA-C HLA-DPB1 HLA-DQA1 HLA-DQB1 HLA-F HLA-G HMGA1 HMOX1 HOMER2 HSD17B11 HSPB8 ID1 IFI16 IFI27 IFI30 IFITM1 IFITM2 IFITM3 IFT57 IGF2BP3 IGFBP7 IKZF1 IL13RA2 IL2RG ISG15
ISYNA1 ITGB5 ITM2A JUND KCNE4 KCNJ2 KCNMA1 KCTD12 KDM5D KIAA0485 KLF9 LAMP3 LAPTM4B LCN2 LDHB LEFTY1 LGMN LGR5 LMO3 LOX LPAR6 LRBA LYN MAFB MAN2B1
MAOA MBNL2 MBOAT7 MCL1 MDFIC ME1 MEF2C MEG3 MEIS2 METRN MFAP5 MIR22HG MLLT11 MMP1 MMP11 MMP3 MN1 MPDZ MRPL23 MSN MSX1 MT1E MT1F MT1G MT1H
MT1M MT1X MX1 MXI1 MYDGF MYLK NAV3 NCAM1 NELL2 NFE2L3 NFKBIA NLRP2 NMU NOVA1 NQO2 NR4A2 NR4A3 NRGN NSG1 NUCB1 ODC1 OLFM4 OS9 P2RX5 P4HTM
PAK1 PAX6 PCCA PCGF2 PCK1 PDK4 PDZK1 PELI2 PER2 PFKM PHLDA2 PID1 PIK3IP1 PIR PLA2G2A PLAT PLAU PLS3 PLVAP PNMA2 PODXL POLR2E POLR2J POLR2L PPP1R1A
PRAF2 PRAME PRKACB PRKAR2B PRKCB PSMB8 PSMB9 PSPH PTGS1 PTGS2 PTN PTP4A1 PTP4A2 PTPRD PTPRG QDPR QPCT R3HDM4 RAB31 RAD23B RALGDS RAMP1 RASA4 RCAN1 RCBTB2
REG1A RETREG1 RGCC RGS2 RGS5 RPS11 RPS4Y1 RTN1 RUBCNL SCARB1 SCD5 SCG2 SCG5 SCPEP1 SDC2 SEL1L3 SELENOP SERPINB1 SERPINF1 SERPING1 SESN1 SFRP1 SGK1 SH3YL1 SLC1A3
SLC26A3 SLC35G2 SLC3A1 SLC67A1 SMARCD2 SMYD3 SNAP25 SNX10 SORD SOX9 SPARC SPON1 SPRY1 SPRY2 SRSF11 SSR4 STAT1 STC1 STXBP1 SYBU TAF10 TBC1D9B TBX3 TCTA TCTN1
TENT5A TFAP2B TFF1 TFF3 TFPI TFPI2 TGFB1 TGFBI TGFBR3 TIMM22 TKT TM7SF2 TMEM158 TMEM259 TMSB15A TMT1A TNIK TOX TPM2 TSPAN4 TSPAN7 TTC3 TUSC3 TYROBP UBE2E3
UCHL1 UCKL1 UQCR11 VCL VEGFA VNN1 VTCN1 VWA5A WLS WNT5A WSB1 WT1 XAF1 XPNPEP1 ZDHHC11 ZEB2 ZMAT3 ZMYM2 ZNF318

Decreased expression (344):
FABP7, SEC62, RPL36AL, ATMIN, ADGRG2, CANT1, ZFP36L2, TACSTD2, PARP2, PLK1, ADNP, BCL2A1, MRPL15, CEACAM5, FOXJ3, SNRPB, RANBP6, WTAP, NARF, CD200, SERPINA3, XBP1, GEMIN4, RYBP, SLC38A1,
MYB, DCK, TARP, B3GNT1, TOX3, SPINK1, CCNA2, TOB1, DKK1, NET1, TM4SF1, PATZ1, DNAJB1, PRKCZ, DLK1, MELK, BAMBI, MREG, UGDH, PDCD10, ALOX5AP, USP1, ALCAM, PANK2, PON2,
NRIP1, DHRS2, EPHA3, GPSM2, NPTX2, KLK5, PNN, AKR1B10, KCNK1, ELF5, S100A7, BID, H1-0, IDI1, HSPA8, PCM1, OPTN, EAPP, MTHFD2, PSCA, IGFBP4, SCEL, CLTC, CDKN1B, LRIG1,
MTERF3, EIF5, RNMT, H4C3, MED17, S100P, PIGC, CEBPZ, C2CD5, MSMO1, MUC5B, PCLAF, PBX1, CFH, GABPB1, CALML5, SRSF5, WASHC4, TUBB4B, CCNF, TRIM29, CDCA4, SPOCK2, ENPP2, TNPO1,
CA2, ABCF3, CDC42EP3, FERMT1, AKR1C3, IGF1R, SEC24B, ROBO1, PTRH2, CRNKL1, CP, SLC5A6, CKS2, CEBPB, HACD3, DDIT4, IGL, LYPLA1, PEG10, NKX3-1, POLG2, CCNB2, OPN3, ANXA3, PHF20,
KDM5B, POLE2, SLC30A1, ARID4B, TSKU, TSPYL4, SFN, IST1, DMTF1, LXN, CDK7, LIPT1, MSH2, MCM10, DNTTIP2, TFAP2C, NR1H2, JMJD6, GRWD1, NEDD9, NXF1, DDX47, SMPDL3A, MAT2A, TXLNA,
BLCAP, HMMR, AKR1C2, KIN, SNX5, INHBB, CDC25A, ATP1B1, SLC38A2, GSPT2, SMG8, KEAP1, SOX4, C7, PCNA, IMP3, MSANTD2, AURKA, MCM7, ZNF432, EEF1D, PNP, TIMM9, TFRC, CEACAM6,
CREBBP, ISG20L2, PALB2, CYB5R2, DCN, TACC2, NEAT1, IGFBP5, CEBPA, MED21, H2BC8, USP21, BAG3, ATF1, TLE1, RBM34, C6orf62, TNS3, CPA3, HPGD, NUSAP1, TASOR2, CTBP2, UBE2C, NUP62,
BAG5, CDC123, TPD52L1, TUBA4A, ASPM, GALNT3, TLE4, BOLA1, SNCA, RPP38, NR2F2, TBL1X, NOP56, SORL1, HILPDA, KLK6, VCPKMT, RARRES2, PSD3, RAB29, LTF, SOSTDC1, MARCKS, TMEM97, DICER1,
DEPP1, TUBD1, MKKS, CEACAM1, TBL1XR1, NXN, XIST, CHORDC1, SYNCRIP, PSMG1, GLOD4, CLIC3, MSRB1, NGDN, ATP6V1B1, PACSIN3, TOP2A, SQLE, ZBED5, TBP, CDK1, SCRG1, UCK2, FGA, RAE1,
TUBB3, SLC24A3, PKN2, HSPA6, NDC80, GINS1, MATN2, CGRRF1, PDGFA, RIOX1, CX3CR1, FGG, ST6GAL1, TFB2M, ZHX2, SPDEF, TMX4, PTPRN2, FGB, KRT7, PUF60, CSTF1, TUBB2A, HOXC10, FAS,
CD24, PLIN2, JADE2, ZDHHC6, CCNG2, IMPA2, CPT1A, USP7, KRT14, RNPS1, KHDC4, APEX1, RPP25, XPO7, MPHOSPH6, NOL11, TSPYL5, NFIB, CA12, DNAJA1, CXCL12, JCHAIN, RFC4, PCMT1, PDGFC,
RRS1, FGFR2, PSMG2, RLF, GABRP, MTSS1, NR2F6, PTX3, KRT23, NCOA3, GCH1, ASF1A, ZNF185, DNM1L, SERPINB5, COL9A3, PTGER2, MGP, DBF4, AEBP1, VEZF1, HSPA1A, NXT1, TPBG, ZFC3H1,
SUV39H1, CALML3, STIP1, LAMTOR3, SNRPB2, THBS1, EED, IVNS1ABP, MMP9, METTL18, SAMD4A, PRP4K, CRYBG1, AKR1C1, YWHAE, HSPH1, CENPA, HSD17B2, PTEN

Gene set: BRD-K79090631_CGP-60474_MCF7_24_h_0.04_um
